BE-16-UV45_1uM
Homo sapiens, Harmonizome dataset NIBR DRUG-seq U2OS MoA Box Gene Expression Profiles

Dose=1uM (Novartis)

Set type: drug perturbation
Association: gene-drug perturbation associations by differential expression of gene following drug perturbation
Measurement: gene expression by RNA-seq

Increased expression (7):
MYL6, RPS16, MYL2, GOLGA7B, TIMM8B, MRPL52, MRPL34

Decreased expression (8):
PRKAR1A, JPT1, NDUFA12, TICRR, ZMPSTE24, LGMN, UBE2J1, GMNN
